Organism: Rattus norvegicus
Source: Enrichr library TG GATES 2020
Set type: genes differentially expressed in rat or human cells and tissues after a compound
Resource: https://toxico.nibiohn.go.jp/english/

Genes (128):
Abhd5, Ablim1, Ablim3, Dap, Acmsd, Adgre1, Adh1c, Adh7, Adora2b, Aif1, Akap8l, Akr1b7, Akr1c3, Akr7a3, Aldh1a1, Aldh1a7, Anxa3, Anxa7, Apoa4, Arhgef3, C1h6orf120, C1qa, Ca3, Ccdc127, Ccl5,
Ccl6, Cd14, Cd200, Cd38, Cd74, Cenpf, Ces1d, Chd1l, Chmp4c, Clec4f, Col1a2, Col6a3, Crem, CRXOS, Ctss, Cux2, Cyp2c13, Cyp2d4, Cyp3a18, Cyp8b1, Cystm1, Decr1, Dio1, Eef1akmt2, Eeig2,
Egr1, Enpp2, Ephx1, Extl1, Fam111a, Fam151b, Fmo5, Fxyd2, Gsta3, Gtf2f1, Gzma, Hao2, Idua, Inhba, Rerg, Klf2, Ldhb, Lifr, Lipa, LOC100911030, LOC100912093, LOC102555400, Lox, Lrat, Ltbp4,
Mgst2, Mme, Mrpl50, Mup4l1, MUP8, Nampt, Ncald, Ndufaf4, Neu2, Nox4, Nqo1, Nutf2, Obp3, Olr59, Omd, Pabpn1, Pip4p2, Pno1, Poteml2, Ppp2r1b, Prcp, Prelid2, Prlr, Ptgs1, Rbm39,
Rbm5, Rcan2, RT1-Ba, RT1-Da, RT1-Db1, Selenow, Sez6, Sgcb, Slc13a4, Slc22a30, Slc22a8, Slc4a4, Slco1a6, Sorl1, Sqstm1, Stac3, Sult1c3, Sult1e1, Sult2a6, Sv2b, Tefm, Tent2, Tmem144, Top2a, Trim24,
Ubd, Ugt2b34l1, Uxt

Gene list: 7d NFZ
